Organism: Homo sapiens
Source: Harmonizome dataset LINCS L1000 CMAP Signatures of Differentially Expressed Genes for Small Molecules
Set type: small molecule perturbation
Association: gene-small molecule associations by differential expression of gene following small molecule perturbation
Measurement: gene expression by L1000 assay

Increased expression (77):
1060P11.3 ALOX5 ANGPT1 ARSL ATF3 ATP1B1 BPHL CCDC85B CCDC92 CCN2 CDKN1A CFD CIRBP COCH CYFIP2 CYP3A5 DKK3 FILIP1L FKBP1B FOLR1 GPX2 GRK5 GRN GSTM3 H1-2
H2AC6 H2BC12 H2BC5 IFI44L IFI6 INSM1 JAM3 KRT13 LAMP3 LGALS4 MAFF MAPRE2 MME MMP1 MX1 MYLK NDNF NPIPB3 NR4A3 NRCAM OSR2 PAPSS2 PBX3 PCDH9 PCM1
PECR PI4KA PIK3R1 POLR1D PRAME PRKAR2B QPCT RGS2 RHOBTB3 RPS4Y1 RRAGD SERPINB1 SNN SPINK1 SSBP2 SST TBX3 TCEAL9 TMSB15A TOX3 TPD52 TPST2 TUBA1A TUBB2A TUBB2B
UBQLN2 WFDC1

Decreased expression (92):
CSTA, ALOX5AP, JCHAIN, ZHX2, SLC1A3, ELF5, SORL1, NFIB, TMT1A, KCNJ16, NET1, S100A4, NIBAN1, FAP, NMI, RAD23B, CBR3, TFPI2, ESR1, SLC1A1, KRT14, SFRP1, GALNT3, CD58, MET,
LMO4, GSTA1, SFN, KRT18, SEL1L3, PIP, S100A6, APOBEC3B, PACSIN3, CA12, FAS, LMO2, VAMP8, POSTN, PEA15, SNAP25, LPAR1, MAP4K4, FABP7, DEPTOR, DEFB1, PCLAF, PTGIS, AQP1, ADAMTS1,
S100A2, MAPK13, CCND2, ITGB2, AK4, LPL, SFTPB, CXCL14, JADE2, ICAM3, MMP14, ADCY7, VTCN1, KRT7, CDH3, MEX3D, SPATS2L, TPBG, TES, IGFBP3, LRIG1, SDC4, C3, ADAM12, GPR171,
CX3CR1, KRT19, TACSTD2, NUP62, ANO1, TNFAIP6, KRT8, CYP1B1, ANK3, S100A11, SFTPA2, HOMER3, DST, COPS7A, SLC43A3, SERPINE2, KCTD12

Set: BRD-K13094524_PFI-1_PC3_24_h_3.33_um
